Gene set: GSE155852 0 V 2 APIGENIN MOUSE
Species: Mus musculus
Database: Enrichr library RummaGEO DrugPerturbations 2025
Study: GSE155852
Set type: genes differentially expressed after treatment with a drug or compound
Resource: https://rummageo.com/

Up-regulated or higher (1744):
A3galt2, Aatf, Abcb6, Abcc1, Abcc4, Abce1, Abcf2, Abcg1, Abcg2, Abi1, Acbd3, Acp1, Acta1, Acta2, Actg1, Actn4, Actr2, Actr3, Acvr1, Adam8, Adam9, Adgra1, Adnp2, Adrm1, Afdn,
Aff4, Afg2a, Afg2b, Afg3l2, Aftph, Aggf1, Ago2, Ago3, Ahctf1, Ahsa1, Ak4, Ak7, Akap10, Akirin1, Alg13, Alkal1, Alkbh4, Alkbh5, Alpk3, Als2, Amhr2, Ammecr1l, Ampd1, Ampd3, Anapc10,
Ankhd1, Ankrd11, Ankrd13a, Ankrd17, Ankrd33b, Ankrd50, Anp32b, Ap1g1, Ap3b1, Apc, Apex1, Appbp2, Aqp1, Arap2, Areg, Arf3, Arfgef1, Por, Arhgap11a, Arhgap12, Arhgap17, Arhgap21, Arhgap27, Arhgap35, Arhgap39,
Arhgdib, Arhgef12, Arhgef5, Arhgef7, Arid1a, Arid1b, Arid2, Arid4a, Arid4b, Arih1, Arih2, Arl13b, Arl15, Arl4d, Arl6ip6, Arl8b, Arl9, Armc7, Arpc2, Arrdc3, Ash1l, Asns, Aspm, Asprv1, Aste1,
Atad1, Atad2, Atad2b, Atf3, Atg12, Atg14, Atg16l1, Atic, Atn1, Atosb, Atp13a3, Atp1a1, Atp2a2, Atp6v0a1, Atp6v0d1, Atp6v0d2, Atp6v1b2, Atp6v1c1, Atp6v1d, Atp6v1h, Atp8a2, Atrn, Atxn2, Atxn2l, B3gnt5,
B4galt1, Bag2, Bag3, Bahd1, Bak1, Baz1a, Baz2a, Bbs4, Bcar1, Bcl3, Bclaf3, Bcor, Bdp1, Bend3, Bhlhe40, Bhlhe41, Bicd1, Birc2, Bivm, Bltp1, Bltp3a, Blzf1, Bmi1, Bmp2k, Bmp8b,
Bmpr2, Bms1, BOD1L1, Bpifb6, Bptf, Braf, Brap, Brca1, Brd1, Brd2, Brd4, Brip1, Brpf1, Brwd3, Btaf1, Btf3, Btg3, Btnl9, Bzw1, C1galt1, C1qbp, C2cd2l, Ca12, Cab39, Cables2,
Cacng5, Cacul1, Cacybp, Calr, Calu, Camsap1, Camsap2, Canx, Capn2, Casc3, Casp8ap2, Casz1, Cav1, Cav2, Cbfa2t3, Cbfb, Cbll1, Cbx2, Cbx4, Ccar1, Ccdc117, Ccdc124, Ccdc127, Ccdc137, Ccdc15,
Ccdc174, Ccdc177, Ccdc186, Ccdc59, Ccdc77, Ccdc85b, Ccdc86, Ccdc88a, Ccdc92, Ccnd1, Ccne1, Ccnf, Ccng1, Ccng2, Ccnk, Ccnt1, Ccnt2, Ccrl2, Ccser2, Cct2, Cct6a, Cct7, Cct8, Cd164, Cd24a,
Cd2ap, Cd44, Cd79a, Cdc25a, Cdc37, Cdc40, Cdc42se2, Cdca2, Cdca8, Cdk11b, Cdk12, Cdk18, Cdk8, Cdr2, Cdt1, Cdv3, Cebpz, Cecr2, Cenpe, Cenpf, Cep120, Cep170b, Cep290, Cep295, Cep350,
Cep43, Cep57, Cep76, Cep83, Cep85, Cep85l, Cfap53, Cfap92, Cfl1, Cfl2, Cgas, Cgnl1, Chaf1b, Chchd4, Chd1, Chd7, Chka, Chp1, Chrm4, Chst11, Chuk, Ciart, Cish, Ckap5, Cks2,
Clcc1, Clcf1, Clcn3, Cldn12, Clic4, Clint1, Clock, Cltc, Cndp2, Cnn1, Cnnm4, Cnot4, Cnot6l, Cnot9, Cntfr, Cntnap1, Cobll1, Col11a2, Col20a1, Col6a3, Copa, Coro2a, Cpeb1, Cpeb2, Cpeb4,
Cplx1, Cpsf4, Cpsf6, Cracdl, Cramp1, Crebbp, Crk, Crkl, Crtc2, Crtc3, Cry1, Cry2, Cryab, Cryba2, Crybg3, Csf1, Csnk1g1, Csnk1g3, Csnk2a2, Cspg4, Cspg5, Csrnp1, Cstf3, Ctdp1, Ctdspl2,
Cttnbp2nl, Cul3, Cux1, Cyp26b1, Cyp27b1, Cystm1, Cyth1, Dazap1, Dbf4, Dbr1, Dcaf1, Dcaf12, Dcun1d1, Ddah1, Ddi2, Ddias, Ddx10, Ddx19b, Ddx21, Ddx24, Ddx27, Dedd2, Dek, Dennd5b, Denr,
Dhx15, Dhx33, Dhx37, Dhx40, Diaph1, Dido1, Dip2b, Dis3, Dlx2, Dmtf1, Dmxl1, Dmxl2, Dnaaf9, Dnaja2, Dnaja3, Dnajb4, Dnajb6, Dnajb9, Dnajc2, Dnajc21, Dnm1l, Dnttip2, Dock10, Dot1l, Dpy19l1,
Dpysl3, Drgx, Dsc2, Dspp, Dstn, Dstyk, Dtx1, Dusp2, Dusp6, Dusp9, Dync1li1, Dyrk1a, Dyrk3, Dysf, E2f3, Eaf1, Ebf4, Ednrb, Eea1, Eed, Eeig1, Efna1, Egr1, Egr4, Eif1ad,
Eif1ax, Eif2b3, Eif2s2, EIF2S3, Eif3a, Eif3b, Eif3g, Eif4enif1, Eif4g2, Eif5, Eif5a, Eif5b, Eif6, Elavl1, Elk4, Ell, Ell2, Eloa, Emc3, Emc7, Emd, Emp1, Enc1, Ep300, Epha2,
Erbin, Ercc1, Ereg, Ergic1, Erlin1, Ero1a, Erp44, Errfi1, Esco1, Esco2, Esd, Esf1, Esyt2, Etf1, Ets1, Etv3, Etv4, Evi5, Exosc3, Ezh1, Ezh2, Ezr, Faf1, Fam110c, Fam120a,
Fam133b, Fam135a, Fam13a, Fam20c, Fam222b, Fam76b, Fam78b, Fam91a1, Farsb, Fbrs, Fbrsl1, Fbxl5, Fbxo11, Fbxo30, Fbxo33, Fbxo38, Fbxo45, Fbxw11, Fbxw7, Fcf1, Fcho2, Fem1b, Fermt2, Fgd6, Fgf2,
Fhl1, Fip1l1, Fkbp1a, Fkbp5, Flt4, Flvcr1, Fmn1, Fn1, Fnbp1l, Fnbp4, Fnip1, Fnip2, Fosl1, Foxj2, Foxj3, Foxk1, Foxk2, Foxn2, Foxq1, Frrs1, Frs2, Fth1, Fubp1, Furin, Fxr1,
Fxr2, Fxyd5, Fzd6, Gab2, Gabpb1, Gabrr2, Gadd45a, Gadd45b, Galc, Galnt3, Gapdh, Gar1, Garin1a, Gas2l1, Gas2l3, Gata2, Gatad2b, Gclc, Gclm, Gde1, Rgs16, Gdf9, Gdi2, Get3, Gfy, Ggnbp2,
Git1, Git2, Gja3, Gjb2, Gldn, Glipr1, Gls, Cycs, Gmnn, Gmps, Gna11, Gna13, Gnai3, Gng4, Gnl1, Gnl2, Gnl3, Golga3, Golga4, Golga5, Golgb1, Golim4, Golph3, Gopc, Gpat4,
Gpatch11, Gpbp1, Gphn, Gpr137b, Gpr137c, Gpr15lg, Gpr160, Gpr3, Gramd1c, Grb7, Grhl1, Grin2c, Grpel1, Gse1, Gss, Gsto1, Gtf2a1, Gtf2e1, Gtf2e2, Gtf2h1, Gtf3c4, Gtf3c5, Gtpbp4, Gtse1, Gucy1a2,
Gsr, Gxylt1, Gzmm, Hacd1, Hapstr1, Hat1, Haus3, Havcr2, Hbegf, Hbs1l, Hccs, Hcn2, Hdac4, Hdlbp, Hdc, Hectd1, Herc3, Herpud2, Hgs, Hhatl, Hhipl2, Hinfp, Hipk1, Hipk2, Hipk3,
Hivep1, Hk2, Hmga1, Hmgb2, Hmgn5, Hmmr, Hmox1, Hnrnpa1, Hnrnpdl, Homer1, Homez, Hras, Hrh3, Hs2st1, Hsf2, Hsp90aa1, Hsp90ab1, Hsp90b1, Hspa14, Hspa1a, Hspa4, Hspa4l, Hspa5, Hspa9, Hspb6,
Hspb7, Hspd1, Hspe1, Hsph1, Hycc2, Hyou1, Ica1, Ice1, Idh3a, Iffo1, Iffo2, Ifrd1, Igf2bp1, Igf2bp2, Igfbp3, Igsf11, Iho1, Ik, Ikzf1, Il11, Il1rap, Il1rl1, Il7, Ilf2, Ilrun,
Impdh2, Ina, Incenp, Inhba, Ints12, Ints13, Ipmk, Ipo5, Ipo7, Iqcn, Iqgap1, Irf1, Irf2, Irs2, Irx2, Irx3, Isg20, Ist1, Itch, Itga2b, Itga5, Itga6, Itgav, Itgb1, Itk,
Itpkc, Itsn2, Jade3, Jag2, Jcad, Jmjd1c, Jmy, Junb, Kansl1, Kansl3, Katna1, Kbtbd2, Kcmf1, Kcnc3, Kcnc4, Kcnj14, Kcnk10, Kctd13, Kctd6, Kdm3a, Kdm5a, Kdm6a, Kdm6b, Kdm7a, Khdc4,
Kif21a, Kif26a, Kif2a, Kif3b, Kif5b, Kin, Klf10, Klf5, Klhl15, Klhl2, Klhl21, Klhl7, Kmt2a, Kmt2c, Kmt2d, Kmt5a, Kpna1, Kpna3, Kpna4, Kpnb1, Ktn1, Lama5, Lamb1, Lamc2, Larp1,
Larp1b, Larp4, Las1l, Layn, Lclat1, Lcor, Ldb3, Ldha, Lef1, Lgals3, Lgr6, Lias, Lif, Limd1, Lin28b, Lin54, Lin7c, Lin9, Lipg, Litaf, Llph, Lmtk2, Lnpep, Lnpk, Lonrf3,
Loxl3, Loxl4, Lpin1, Lpin2, Lpp, Lrif1, Lrig2, Lrig3, Lrp12, Lrrc59, Lrrc8b, Lrrc8d, Lrrfip1, Lrrfip2, Lsm14a, Lsm8, Ly75, Ly96, Lyar, Lysmd3, Lzic, M6pr, Macir, Maff, Mafg,
Mafk, Mak16, Maml1, Mamld1, Map2k3, Map3k11, Map3k2, Map3k20, Map3k9, Map4k4, Mapk13, Mapk1ip1l, Mapk4, Mapk6, Mapk8, Mapkapk5, Mapkbp1, Mapre1, Marchf7, Mark2, Mark4, Masp1, Mast2, Mavs, Mbd1,
Mbtd1, Mcfd2, Mcm10, Mcm2, Mcm3, Mctp1, Mdm2, Med10, Med13, Med13l, Med17, Med22, Med26, Med4, Med7, Mef2a, Mef2d, Metap2, Mettl6, Mex3c, Mfap3, Mga, Mgat4b, Mgp, Mia2,
Micall1, Mideas, Mier1, Mipol1, Misp, Mki67, Mknk2, Mlkl, Mlxip, Atr, Mmp13, Mob2, Mob3c, Mon1a, MORC2, Morc3, Mprip, Mpzl2, Mreg, Msantd7, Msh4, Msh6, Msn, Mss51, Mt3,
Mtcl2, Mtdh, Mtf1, Mtf2, Mtfr1, Mtmr12, Mtnr1b, Mtpn, Mtrex, Mtrr, Muc13, Muc19, Muc2, Mucl3, Mybbp1a, Mybl1, Mybl2, Mycbp2, Myh11, Myh3, Myl9, Myo10, Myo15a, Myo19, Myo1a,
Myo1c, Myo1d, Myo5a, Myof, Myom1, Myrf, Naa15, Naa16, Naa30, Naa50, Nacc1, Nadk2, Naf1, Naif1, Nap1l1, Napb, Nars1, Nasp, Nav2, Nbeal1, Nbr1, Nceh1, Nckap1, Ncoa6, Ndc1,
Ndel1, Ndor1, Nedd1, Nedd4l, Nemf, Nemp1, Nes, Nexmif, Nfatc3, Nfe2l2, Nfkb1, Nfkb2, Nfkbia, Nfkbib, Nfkbil1, Nfya, Ngf, Nhlrc3, Nhp2, Nid1, Nid2, Nifk, Nipa2, Nipbl, Nkapd1,
Nkrf, Nlk, Nmd3, Noazfp, Noc3l, Noct, Arc, Nol4l, Nol6, Nol8, Nol9, Nolc1, Nom1, Nop14, Nop2, Nop58, Nopchap1, Noxred1, Npat, Npc1l1, Nploc4, Npm1, Nptx2, Nr1d1, Nr1d2,
Nr2f2, Nr4a1, Nr4a2, Nr4a3, Sf1, Nr6a1, Nrbf2, Nrdc, Nrip1, Nsd2, Nsd3, Nsmce4a, Nsrp1, Nsun2, Nt5dc3, Nt5e, Nucleolin, Nudc, Nufip1, Nufip2, Nup133, Nup153, Nup188, Nup50, Nup54,
Nup62, Nup98, Nupr1, Nus1, Nxf1, Nyap2, Obi1, Odad2, Odc1, Oga, Ola1, Olfm2, Opn3, Optn, Or6a2, Orc1, Orc2, Orc6, Osbpl8, Oser1, Osgin1, Osgin2, Otud3, Otud4, Otud6b,
Otud7b, Otx1, Oxgr1, P2ry2, Pa2g4, Pabpc1, Pabpc4, Paip2b, Pak1ip1, Pak2, Pals1, Pals2, Pan3, Papola, Pard3, Parp6, Patl1, Pax9, Paxip1, Pcdh1, Pcf11, Pcnx4, Pdcd7, Pde12, Pde4b,
Pde4d, Pde7a, Pdgfa, Pdlim1, Pdlim5, Pds5a, Pdzd7, Peds1, Peli1, Penk, Per1, Pgam1, Pgd, Phaf1, Phc2, Phf12, Phf13, Phf20, Phf20l1, Phf3, Phlda1, Phlpp1, Phlpp2, Phospho2, Phrf1,
Phyhip, Pi4k2a, Picalm, Pik3ca, Pikfyve, Pim1, Pip4k2c, Pip5k1a, Pitpna, Piwil2, Pkm, Pkn2, Plaa, Plagl1, Plagl2, Plau, Plaur, Plekha3, Plekhf2, Plekhh1, Plekhm1, Plin2, Plk1, Plk3, Pmaip1,
Pmepa1, Pno1, Pole3, Poli, Polr1c, Polr2b, Polr2h, Polr3f, Polr3g, POM121C, Popdc3, Pou2f1, Ppard, Ppat, Ppfia1, Ppid, Ppif, Ppig, Ppil4, Ppm1a, Ppm1d, Ppm1h, Ppm1k, Ppme1, Ppp1r12a,
Ppp1r13l, Ppp1r15a, Ppp1r15b, Ppp1r18, Ppp1r9b, Ppp2r2d, Ppp3r1, Ppp4r2, Ppp4r3a, Pptc7, Prc1, Prdm2, Prdx1, Prdx5, Prep, Prepl, Prkaa2, Prkab1, Prkar2a, Prkcd, Prkg2, Prkx, Procr, Proser1, Prox1,
Prpf4, Prr11, Prr14l, Prrc2b, Prrc2c, Cap1, Psma6, Psmc1, Psmc2, Psmc6, Psmd2, Psmd8, Psme3, Psme3ip1, Psme4, Ptbp1, Ptbp2, Ptbp3, Ptcd1, Pten, Ptges3, Ptgs2, Pth2r, Ptp4a1, Ptpn12,
Ptpn4, Ptprk, Pum1, Pum2, Pum3, Pus7, Qser1, Qtrt2, R3hdm1, R3hdm2, Rab11fip5, Rab18, Rab27b, Rab35, Rab3b, Rab3ip, Rab40c, Rab5a, Rab5c, Rab5if, Rab6a, Rabgap1, Rabgef1, Rabggtb, Rac1,
Rad17, Rad23b, Rad52, Rad54l2, Rae1, Rai14, Ralgapa1, Ranbp10, Ranbp2, Rap1b, Rap1gap2, Rap1gds1, Rara, Rars1, Rasa1, Rasd2, Rasef, Rasgef1a, Rasgrp3, Rasl10a, Rbbp6, Rbm15, Rbm17, Rbm25, Rbm27,
Rbm33, Rbm34, Rbm38, Rbm48, Rbmx2, Rbpms2, Rc3h1, Rc3h2, Rcc1, Rcor1, Rd3, Rdx, Reep4, Relb, Reps1, Resf1, Rest, Retreg3, Rexo4, Rfwd3, Rfx7, Rfxap, Rhbdf2, Rheb, Rhoh,
Rhot1, Rictor, Riok2, Riok3, Ripk1, Ripk2, Rlf, Rlim, Rmdn3, Rmnd5a, Rmp64, Rnd1, Rnf11, Rnf111, Rnf115, Rnf138, Rnf149, Rnf185, Rnf19b, Rnf20, Rnf216, Rnf38, Rnf4, Rnf44, Rnmt,
Rnpc3, Ro60, Rock1, Rock2, Rora, Rorb, Rpa1, Rpia, Rpl3, Rpl4, Rprd1b, Rps27a, Rragc, Rragd, Rrm2, Rrn3, Rrp1, Rrp12, Rrp9, Rsbn1, Rsl1d1, Rsu1, Rtf1, Rwdd1, Rwdd4a,
Rybp, Sack1g, Sacs, Sall1, Sall3, Samd4b, Samtor, Sap18, Sap30, Satb2, Saxo5, Sbno1, Scaf4, Scamp1, Sclt1, Scrib, Scyl2, Sdad1, Sdc4, Sde2, Sec24a, Sec24b, Sec63, Selp, Sema3a,
Senp2, Senp5, Senp6, Septin7, Serpinb2, Serpine1, Sesn2, Set, Setd1a, Setd1b, Setd2, Sap130, Sfxn1, Sgk3, Sgpl1, Spp1, Sgtb, Sh2b3, Sh3bgrl2, Sh3bp1, Sh3bp2, Sh3glb1, Sh3kbp1, Sh3rf1, Shb,
Siah2, Sik1, Sik2, Simc1, Sipa1l2, Siral2, Six4, Ska3, Ski, Skil, Skp2, Slbp, Slc16a1, Slc16a14, Slc16a6, Slc16a9, Slc18b1, Slc19a2, Slc1a4, Slc20a2, Slc23a3, Gda, Slc25a22, Slc25a25, Slc25a30,
Slc25a33, Slc25a44, Slc25a5, Slc26a11, Slc2a1, Slc30a1, Slc35e4, Slc39a14, Slc39a9, Slc3a2, Slc41a1, Slc43a2, Slc43a3, Slc48a1, Slc5a6, Slc6a8, Slc71a2, Slc7a11, Slc7a1, Slc8a1, Slc8a2, Slco2a1, Slf2, Slk, Slmap,
Slu7, Smad1, Smad4, Smad6, Smad7, Smarca5, Smarce1, Smchd1, Smcr8, Smg1, Smg8, Smndc1, Smurf1, Smurf2, Smyd4, Snap29, Snapc4, Snip1, Snrnp48, Snrpa1, Snrpb2, Snx25, Snx3, Soat1, Socs2,
Socs6, Socs7, Sos1, Sos2, Sp1, Sp4, Spata2, Spc25, Specc1, Spen, Spire1, Spmip6, Spmip8, Spring1, Spsb1, Spsb3, Spty2d1, Spx, Sqstm1, Srf, Srfbp1, Srm, Srpra, Srprb, Srxn1,
Ss18l1, Ssb, Ssrp1, Ssx2ip, St13, Stac2, Stam, Stat3, Stip1, Stk10, Stk35, Stk4, Stk40, Stmn2, Stom, Ston2, Strap, Strbp, Strn, Stx11, Stx3, Stx7, Suco, Sult4a1, Supt6,
Susd6, Suz12, Swt1, Syncrip, Syt11, Tab2, Tab3, Tacc3, Taf1d, Taf4, Taf4b, Taf5l, Taf7, Tagln, Tanc2, Taok1, Tap1, Tas1r3, Tasor2, Tatdn2, Tbc1d15, Tbc1d30, Tbc1d8, Tbp, Tbrg1,
Tbx2, Tcerg1, Tecta, Tedc2, Tent4a, Tent4b, Terf1, Tex10, Tfe3, Tgif1, Tgif2, Tgm3, Thap12, Ticrr, Timm10, Timp1, Tinagl1, Tincr, Tiparp, Tipin, Tjap1, Tjp2, Tle3, Tle4, Tlk2,
Tm4sf1, Tm9sf3, Tma16, Tmbim1, Tmcc1, Tmcc2, Tmco4, Tmed5, Tmem117, Tmem123, Tmem131, Tmem132b, Tmem161b, Tmem171, Tmem201, Tmem236, Tmem248, Tmem33, Tmf1, Tmtc3, Tmx2, Tnc, Tnfaip3, Tnfrsf10b, Tnfrsf1b,
Tnfrsf21, Tnfsf18, Tnip2, Tnk2, Tnks2, Tnpo1, Tnrc6a, Tob2, Togaram1, Tollip, Tomm20, Tomm70a, Top1, Top2a, Topbp1, Topors, Tor1aip2, Tox4, Tpd52, Tpm1, Tpm2, Tpm4, Tpp2, Tpr, Tpx2,
Traf3, Traf4, Traf6, Trak2, Trank1, Trappc10, Trim23, Trim33, Trim36, Trim6, Trim62, Trim8, Trio, Trip12, Trmt10c, Trmt6, Trp53inp1, Tshr, Tspan2, Tsr1, Ttc1, Ttc14, Ttc39b, Ttll11, Ttn,
Tusc2, Tut4, Twnk, Txn2, Txnl1, Txnl4a, Txnrd1, U2surp, Ubap1, Ube2d3, Ube2f, Ube2g2, Ube2j1, Ube2j2, Ube2o, Ube2t, Ubn1, Ubqln1, Ubqln4, Ubr4, Ubr5, Ubtf, Ubxn7, Uchl5, Uck2,
Ugdh, Uhmk1, Ulk1, Unc13d, Ung, Upf2, Urb2, Usb1, Usf2, Uso1, Usp1, Usp12, Usp14, Usp16, Usp20, Usp25, Usp32, Usp33, Usp34, Usp36, Usp37, Usp38, Usp42, Usp47, Usp48,
Usp54, Usp7, Usp8, Utp11, Utp14a, Utp15, Utp18, Utp25, Utp4, Vapa, Vcf1, Vcl, Vcpip1, Vdac1, Vegfa, Vip, Vma22, Vps18, Vps26a, Vps35, Vps37b, Vsig2, Vwa3a, Wac, Wapl,
WASHC2C, Wasl, Wbp11, Wdr12, Wdr3, Wdr37, Wdr43, Wdr45b, Wdr5, Wdr75, Wdr81, Wee1, Whamm, Whrn, Wipf2, Xpc, Xpnpep3, Xpo1, Xpo4, Xpo6, Xpo7, Xylt1, Yaf2, Ybx1, Ybx3,
Yes1, Ykt6, Yod1, Yrdc, Ythdc1, Ythdf1, Zbed4, Zbtb10, Zbtb18, Zbtb2, Zbtb35, Zbtb39, Zbtb41, Zbtb43, Zbtb44, Zc2hc1c, Zc3h10, Zc3h12c, Zc3h13, Zc3h14, Zc3h15, Zc3h3, Zc3h4, Zc3hav1, Zcchc14,
Zcchc2, Zcrb1, Zdhhc18, Zdhhc20, Zfand2a, Zfand3, Zfand5, Zfp106, Zfp263, Zfp280c, Zfp280d, Zfp592, Zfp598, Zfp609, Zfp639, Zfp654, Zfp655, Zfp664, Zfp69, Zfp800, Zfp90, Zfp91, Zfr, Zfyve16, Zic2,
Zic5, Zkscan14, Zmym1, Zmynd19, ZNF25, ZNF280B, ZNF623, ZNF646, ZNG1A, Znrf2, Zpr1, Zranb1, Zrsr2, Zscan29, Zswim5, Zswim6, Zwint, Zxdc

Down-regulated or lower (1644):
2900026A02Rik A4galt Aacs Aarsd1 Abat Abca1 Abca7 Abca9 Abcc5 Abcd1 Abi3bp Ablim1 Acaa2 Acaca Acad11 Acadm Acads Acadvl Acat1 Acin1 Ackr3 Acly Aco2 Acox3 Acp2
Acsf2 Acsl3 Acss2 Acss3 Actb Acvr2a Acyp1 Adam22 Adam23 Adam33 Adamts10 Adamts5 Adamts1 Adamts7 Adamts9 Adamtsl1 Adamtsl3 Adamtsl4 Add3 Adgra2 Adgrg6 Adgrl1 Adgrl2 Adgrl3 ADH1C Adk
Adm Aebp1 Afap1 Afap1l2 Aff3 Agfg2 Aggf1 Agtr2 Ahdc1 Ahnak Ahnak2 Ahr Ajuba Akap12 Akna Aknad1 Aldh18a1 Aldh1l2 Aldh2 Aldh4a1 Aldh6a1 Aldh7a1 Aldoc Amdhd2 Amer1
Amot Amotl2 Anapc2 Anapc4 Angpt1 Angptl1 Ankrd16 Ankrd44 Ankrd46 Ano10 Ano5 Anp32a Anpep Antxr1 Anxa4 Aopep Ap5z1 Apbb1 Apbb2 Apln Apod Apoe Apool App Appl2
Arap1 Arf5 Arfgap1 Arfgap3 Arglu1 Arhgap18 Arhgap20 Arhgap24 Arhgap28 Arhgap29 Arhgef10 Arhgef18 Arhgef25 Arhgef40 Arid5b Arl11 Arl4a Armcx1 Armcx2 Armcx3 Armcx4 Armh4 Arnt2 Arsa Arsi
Arsj Aspn Asxl3 Atat1 Atf5 Atl3 Atoh8 Atp13a2 Atp2b4 Atp5if1 Atp8b2 Atp9a Atpaf1 Atraid Atrx Atxn7l3b Axin2 B3gnt9 Babam1 Basp1 Bbs1 Bbs10 Bcas3 Bcat2 Bckdha
Bckdk Bcl11b Bdnf Bicc1 Bloc1s1 Bmp1 Bmp4 Bmpr1b Boc Borcs6 Bpgm Brd8 Btbd2 Btbd3 Btd Btf3l4 Btg2 C1galt1c1 C1qtnf1 C1qtnf2 C1qtnf3 C1qtnf6 C1qtnf7 C3ar1 C5ar1
Cacna1c Cacna1g Cadm2 Cald1 Calm3 Calml4 Camk2d Cand2 Capg Capn6 Carmil1 Carns1 Cavin1 Cavin2 Cavin3 Cbr4 Cbx5 Cbx6 Cc2d2a Ccdc102a Ccdc191 Ccdc3 Ccdc8 Ccdc80 Ccdc90b
Ccdc9b Ccl2 Ccn1 Ccn3 Ccn4 Ccn5 Ccnd2 Ccpg1 Cd1d1 Cd248 Cd34 Cd47 Cd55 Cd9 Cdc14b Cdc23 Cdc26 Cdc42bpg Cdc42ep2 Cdc42ep3 Cdc42ep5 Cdh11 Cdh3 Cdk14 Cdk4
Cdk5rap3 Cdkn1a Cdkn1c Cdkn2b Cdo1 Cdon Celf2 Celf5 Cemip Cend1 Cenpc1 Cep41 Cercam Cers4 Chfr Chkb Chl1 Chmp1b Chodl Chpf2 Chrdl1 Chst12 Chst14 Cirbp Cited2
Clcn6 Cldn19 Clec11a Clec14a Clic1 Clmn Clmp Clstn1 Clybl Cmklr1 Cmtm3 Cnn2 Cnn3 Cnot12 Cnpy2 Cnrip1 Cntf Cntln Coa3 Cog1 Cog4 Cog5 Cog7 Cog8 Col10a1
Col11a1 Col16a1 Col1a1 Col1a2 Col27a1 Col3a1 Col5a1 Col5a2 Col5a3 Col6a1 Col6a2 Col8a1 Colec12 Commd5 Copg2 Coro1b Coro2b Cpa6 Cpe Cped1 Cpped1 Cpt1c Cpt2 Cpxm1 Crabp1
Crabp2 Cradd Creb3 Creb3l2 Crmp1 Csad Csdc2 Csgalnact1 Csnk1e Cstf2t Cstpp1 Ctc1 Ctdsp1 Scp2 Ctdsp2 Cthrc1 Ctnnb1 Ctnnd1 Ctsa Ctsb Ctsd Ctsf Ctsl Ctso Ctxn1 Ctxnd1
Cuedc2 Cul7 Cul9 Cxcl12 Cxcl14 Cxxc1 Cyb5r2 Cyb5r3 Cybb Cyfip1 Ahrr Cyp1b1 Cyp51 Cyth3 D2hgdh D5Ertd579e Dab2 Dalrd3 Dapk1 Dbn1 Dbnl Dbp Dbt Dcaf6 Dcaf7
Dcaf8 Dchs1 Dclk1 Dcn Dcxr Ddah2 Ddr2 Ddx17 Ddx5 Def8 Dennd2b Dglucy Dhcr24 Dhcr7 Dhrs1 Dhrs3 Dhx57 Dhx9 Dipk1b Dipk2a Dkk2 Dkk3 Dlc1 Dlk1 Dlx5
Dnaaf4 Dnajb5 Dnajc30 Dnase1l1 Dner Dnm1 Dnm3 Dnpep Dock1 Dock4 Dock6 Dock7 Dock9 Dolk Dolpp1 Dpt Drp2 Dpysl2 Dse Dtd1 Dusp1 Dusp18 Dync2li1 Dyrk1b Dzip3 Ebf1
Ebp Ech1 Echdc1 Echdc3 Eci2 Ecm2 Ednra Eef2k Eeig2 Efemp2 Efna4 Efnb1 Egfl6 Egfr Ehbp1 Ehd2 Eid1 Elf1 Elmo2 Elovl6 Emilin1 Eml3 Emx2 Endov Enpep
Enpp2 Enpp5 Entrep2 Nbl1 Epb41l4a Epha1 Epha3 Epha4 Epha7 Ephb2 Ephb3 Ephb4 Ephx1 Epm2aip1 Erg Erg28 Erln Etfb Evc Evi5l Evl Ewsr1 Exoc3 Exoc7 Exoc8
Eya1 Eya4 Fabp5 Fads1 Fads2 Fahd1 Fam110b Fam114a1 Fam131b Fam13c Fam168a Fam171a2 Fam180a Fam193b Fam20a Fam217b Fam3a Fam43a Fam53b Fam89b Fancf Farp1 Fasn Fat4 Fbln1
Fbln2 Fbln5 Fbn1 Fbn2 Fbxl7 Fbxo10 Fbxo21 Fbxo36 Fbxw9 Fcgrt Fdft1 Fdps Fem1a Fgf16 Fgf18 Fgfr1 Fgfr2 Fggy Fhl2 Fibin Fibp Fig4 Filip1l Fkbp7 Fkbp8
Fli1 Flot1 Flrt2 Flrt3 Fmnl2 Fmod Fndc1 Fndc10 Fndc3a Foxc1 Foxc2 Foxo1 Fras1 Frk Frmd4b Fscn1 Fstl1 Fto Fxyd1 Fyco1 Fzd1 Fzd2 Fzd4 Fzd7 Fzd8
G0s2 G3bp2 Gaa Gabarap Gabbr1 Gal3st4 Galk2 Galnt11 Galnt17 Galnt18 Galnt4 Galnt5 Ganab Ganc Gas1 Gas2 Gas6 Gcnt1 Gdf10 Gdf11 Gdf6 Gdi1 Gdpd2 Ggt5 Ggt7
Ghrl Glb1 Glce Gli2 Gli3 Glis3 Glmp Glrb Glt8d1 Glt8d2 Gm2a Gmds Gmppb Gmpr Gng7 Golm2 Gpc2 Gpc3 Gpc4 Gpc6 Gpr173 Gpr85 Gpr88 Gprin3 Gpsm1
Gpsm2 Gpx1 Gpx7 Gramd2a Grb10 Grem1 Grik5 Grina Grk5 Grn Gsap Gsdmd Gsn Gstt1 Gtf2i Gtpbp8 Gucy1a1 Gulp1 Gxylt2 Gypc H1f0 H1f2 H2ac25 H2az2 H3-3A
H3-3B H3c13 H6pd Hacd4 Hacl1 Haghl Hand2 Has2 Hbp1 Hcfc1 Hcfc1r1 Hdac11 Hdac6 Hdac7 Hdac8 Hddc3 Hdgfl2 Hdhd3 Heg1 Helz2 Hes6 Hexa Hexb Hexim1 Hey2
Hhipl1 Hmcn1 Hmgb1 Hmgcs1 Hmgcs2 Hnrnpl Hnrnpm Hnrnpr Hnrnpul1 Hopx Hoxa13 Hoxb3 Hoxc10 Hoxc6 Hoxc8 Hoxd13 Hp1bp3 Hpgd Hps1 Hs6st1 Hsd17b11 Hsd17b4 Hsd17b7 Hspa12b Hspa2
Htra3 Hyal2 Hykk Iah1 Id4 Idh1 Idh2 Idi1 Idnk Ids IFI27L2 Ifit2 Ift52 Ift70b Ift80 Ift88 Igbp1 Igdcc4 Igf1 Igf1r Igf2 Igfbp2 Igfbp5 Igfbp6 Iglon5
Igsf10 Ikbke Il11ra1 Il17rd Il1rl2 Il6st Ildr2 Ing4 Inka2 Inpp1 Inpp5k Insig1 Ints6l Irak3 Irak4 Irf2bp1 Irf7 Irf9 Irs1 Irx1 Isg15 Islr Itga11 Itgb5 Itgbl1
Itm2a Itm2b Itpkb Itsn1 Izumo4 Jag1 Jakmip2 Jmjd8 Jrk Jrkl Jund Kank2 Kat2b Kat5 Kat6b Katnal1 Kbtbd7 Kcnd1 Kcnd2 Kcnj2 Kcnk2 Kctd1 Kctd11 Kctd12 Kdm5c
Kdsr Khdrbs1 KIAA1217 Kif26b Kif7 Kifap3 Kirrel1 Kirrel3 Kitl Klf2 Klf3 Klf4 Klf6 Klhdc7a Klhdc8b Klhl13 Klhl23 Klhl29 Klhl42 Klhl9 Kmt2e Kmt5c Krabd3 Lacc1 Lama4
Lamc1 Lamp2 Lamtor1 Lancl1 Laptm4a Large1 Lasp1 Lbh Ldb2 Ldhb Ldlr Ldlrad3 Ldlrad4 Leng8 Lgals3bp Lgals9 Lgalsl Lgmn Lgr4 Lgr5 Lifr Lima1 Limch1 Limd2 Lipt1
Lix1l Lmcd1 Lmna Lmo7 Lmod1 LOC728392 Lonp2 Lox Loxl1 Lpar1 Lpar4 Lpar6 Lpcat3 Lpl Lrch2 Lrch3 Lrch4 Lrpap1 Lrrc15 Lrrc17 Lrrc32 Lrrc4c Lrrc61 Lrrc75b Lrrk1
Lrrn3 Lrrn4cl Lrrtm3 Lrsam1 Lsamp Lsp1 Lss Ltbp3 Lum Lurap1l Ly6e Lyplal1 Lyrm2 Mab21l2 Macroh2a2 Maf Mafb Maged1 Maged2 Magee1 Mageh1 Mamdc2 Maml2 Mamstr Man1c1
Man2b1 Man2b2 Man2c1 Map1a Map1lc3b Map2 Mapk8ip1 Mapre2 Marcks Marcksl1 Marveld1 Mat2a Matn2 Mau2 Pcm1 Mblac2 Mbnl1 Mbtps1 Mccc1 Mcee Mcu Mdk Mecom Med16 Medag
Megf6 Meis1 Meox2 Mest Mettl27 Mex3a Mex3b Mfap2 Mfap4 Mgat3 Mgmt Mical1 Micall2 Micu1 Micu2 Mid1ip1 Mlec Mmab Mmp11 Mme Mmp14 Mmp19 Mmp2 MMP23B Mmut
Mn1 Mgat1 Mgat2 Morf4l2 Mov10 Mplkip Mpnd Mpp2 Mrc2 Mrgprf Mrpl41 Mrtfa Msmo1 Msto1 Msx1 Mtarc2 Mtch1 Psap Mterf2 Mthfr Mthfs Mtmr11 Mtss1 Mtss2 Mturn Mtus1
Mvd Mvk Mxd4 Mxra7 Mxra8 Myadm Myl12b Mylip Mylk3 Myo1b Myo1e Myo7a Myorg Naa80 Nacad Nagk Nap1l3 Narf Naxe Ncam1 Ncdn Nck1 Nckap1 Ndn Ndnf
Ndrg1 Ndrg4 Ndufa13 Ndufa9 Ndufs1 Ndufs2 Nectin2 Nedd4 Nedd9 Nfatc4 Nfia Nfib Nfix Nherf2 Nhsl2 Niban1 Nipsnap1 Nipsnap2 Nisch Nkd1 Nkd2 Nkx3-2 Nlgn2 Nmnat2 Nnt
Nod1 Myc Nono Nop53 Notch2 Notch3 Nox4 Npc2 Npdc1 Npr3 Npy1r Nr1h2 Nrbp2 Nrde2 Nrep Nrp2 Nsdhl Nsfl1c Nsmce3 Ntng1 Nuak1 Nub1 Nucb1 Nudt16 Nxn
Nynrin Oat Obsl1 Ogdhl Ogn Ogt Olfml1 Olfml3 Oma1 Omd Oplah Id3 Os9 Osr2 Ostn Otub1 Oxa1l Oxr1 Oxsr1 P2rx4 P2rx6 P3h3 P4ha2 P4ha3 Pabir1
Pabpc4l Pafah1b3 Pafah2 Palld Palm Palmd Pamr1 Pappa Pag1 Pard3b Parm1 Parp11 Parp3 Patj Patz1 Pbx1 Pbxip1 Pcbp1 Pccb Pcdh17 Pcdh18 Pcdh7 Pcdhac2 Pcdhb14 Pcdhb15 Pcdhb2
Pcdhgc3 Pced1a Pcif1 Pck2 Pcolce Pcsk5 Pcsk9 Pcyox1 Pcyt1b Pcyt2 Pde3a Pdgfra Pdgfrb Pdgfrl Pdk2 Pdlim2 Pdlim4 Pdp1 Pdpn Pdpr Pdzd2 Pdzd4 Pdzk1ip1 Pdzrn3 Pear1
Peli2 Per3 Pex5l Pfkm Pgghg Pgm3 Pgm5 Phf1 Phka2 Phkb Phlda3 Phldb2 Phpt1 Phyh Phyhd1 Pianp Pias1 Pias3 Pid1 Piezo2 Pigc Pigp Pigq Pigs Pigt
Pik3ip1 Pik3r2 Pik3r3 Pink1 Pip4p1 Pitpnc1 Pja1 Plat Plcd1 Plce1 Plcl1 Plcxd2 Pld1 Pld3 Plekhg1 Plekhg2 Plekhh2 Plekho2 Plin3 Plin4 Plpp6 Plppr1 Plscr3 Pltp Plxdc2
Plxna3 Plxna4 Plxnb1 Plxnc1 Pmvk Pnisr Pnma8b Pnrc2 Podn Podxl2 Poglut3 Polr2a Polr3b Pomk Postn Ppfibp2 Ppia Ppp1r3c Ppt1 Prdm16 Prdx2 Prelp Prg4 Prkar1a Prkd3
Prkg1 Prkra Prr12 Prr16 Prrc1 Prrg3 Prrt2 Prrx1 Prss35 Prxl2c Psd3 Psme1 Psrc1 Pstpip2 Ptgfr Ptgfrn Ptgr3 Ptk7 Ptn Ptov1 Ptp4a3 Ptpdc1 Ptpn13 Ptprd Ptprr
Ptprs Ptrh2 Ptx3 Puf60 Pxdn Pmp22 Pxmp4 Pxylp1 Pycr1 Pygb Pygo1 Qdpr Qpct Rab11b Rab30 Rab32 Rab39b Rab3il1 Rab4b Rab5b Rab9 Rabl3 Ranbp6 Rap2b Rapgef3
Rarg Rasa3 Rassf2 Rassf7 Raver1 Rbbp9 Rbfox2 Rbl2 Rbm12 Rbm5 Rbms3 Rbx1 Rcbtb2 Rcc2 Rcn3 Rcor2 Rdh10 Rdh14 Reck Rem1 Renbp Reps2 Rerg Rftn2 Rfx5
Rgl1 Rgl2 Rgma Rgs12 Rgs4 Rhob Rhobtb3 Rhoj Rigi Rmdn1 Rmnd1 Rnase4 Rnd3 Rnf144a Rnf145 Rnf213 Rnf220 Rnf26 Robo1 Robo2 Ror2 Ror1 Rpap1 Rps6kb1 Rraga Rrm1
Rspo2 Rspo3 Rsrp1 Rtl1 Rtl3 Rtl6 Rtn3 Rtp4 Runx1t1 Rusf1 S100a10 S100pbp S1pr1 S1pr2 S1pr3 Sall2 Samd9l Sardh Satb1 Sc5d Scaf1 Scara3 Scara5 Scarb2 Scfd1
Scn2a Scpep1 Scrn1 Scyl3 Sdc1 Sdc2 Sdf4 Sdha Sec16b Selenom Selenon Selenop Selenow Sema3b Sema3d Sema5a Sema6a Senp7 Septin11 Septin2 Septin5 Septin6 Serf2 SERHL2 Serpine2
Serpinf1 Serpinh1 Sertad4 Sesn3 Setbp1 Setmar Sfrp1 Sfrp2 Sft2d2 Sfxn3 Sgce Sh3bp4 Sh3bp5l Sh3d19 Shisa4 Siae Sike1 Sipa1l1 Sirpa Six1 Six5 Skic2 Slc10a7 Slc14a1 Slc14a2
Slc16a2 Slc16a4 Slc18a1 Slc1a6 Slc24a3 Slc25a1 Slc25a23 Slc25a35 Slc25a42 Slc26a7 Slc27a3 Slc31a2 Slc38a10 Slc39a10 Slc44a2 Slc66a3 Slc6a6 Slc7a2 Slc9a9 Slitrk5 Smarca1 Smarca2 Smarcb1 Smarcc2 Smim1
Smim10l1 Smim30 Smo Smpd1 Smpdl3a Smtn Snai2 Snap47 Snapin Sncaip Sned1 Snn Snrnp70 Snx18 Snx21 Snx32 Snx33 Sod3 Son Sorbs3 Sorcs2 Sord Sort1 Sostdc1 Sox10
Sox12 Sox4 Sox9 Spaca6 Spag7 Sparc Sparcl1 Spata2l Spats2l Speg Spns1 Spock2 Spock3 Spry1 Spryd4 Spta1 Sqle Srebf2 Srek1 Srgap3 Srpx2 Srrm2 Srsf1 Srsf5 Srsf6
Ssbp2 Ssbp3 Ssc5d Sspn St3gal2 St3gal4 St8sia2 Stard13 Stard4 Stat1 Stat2 Steap3 Stk25 Stmn1 Stmp1 Ston1 Stxbp4 Sulf2 Susd2 Svep1 Svil Svip Swap70 Syde1 Syne1
Synm Synpo Synrg Syt1 Syt11 Tab1 Taf1b Taf9b Tafazzin Taok2 Tapbp Tasor Tbc1d17 Tbcc Tbl1xr1 Tbx5 Tcaf1 Tcaf2 Tcea3 Tceal3 Tceal8 Tceal9 Tcf3 Tcf7l1 Tcf7l2
Tcn2 Tcta Tead2 Tecr Tek Tenm3 Tenm4 Tent5a Tent5b Tfap2b Tgfb1i1 Tgfb2 Tgfb3 Tgfbi Tgfbr2 Tgfbr3 Thap2 Thbd Thbs1 Thbs2 Thbs3 Thbs4 Thnsl2 Thra Thsd7a
Thtpa Tia1 Timm17b Timp3 Tkt Tlcd2 Tle2 Tle6 Tln2 Tlr1 Tlr6 Tlr7 Tm7sf2 Tm7sf3 Tmem119 Tmem126b Tmem132a Tmem164 Tmem176a Tmem176b Tmem252 Tmem26 Tmem263 Tmem44 Tmem51
Tmem69 Tmem94 Tmem98 Tmsb10 Tmub2 Tnip1 Tnmd Tnrc18 Tns2 Tns3 Tnxb Tom1l2 Top2b Top3b Tor4a Tpbg Tpmt Tpp1 Tpst1 Trabd2b Tram1l1 Tram2 Trappc12 Trappc14 Trib2
Tril Trim35 Trim44 Trim7 Tro Trp53bp1 Trp53inp2 Trps1 Tshz2 Tspan11 Tspan18 Tspan5 Tspyl1 Tspyl4 Ttc23 Ttc28 Ttpal Ttyh3 Tuba1a Tubb2a Tubb3 Tubb4a Tubb4b Tug1 Tvp23a
Twist1 Txnip Tyw2 Uap1l1 Uba7 Ube2h Ucn Ucp2 Ugcg Ulk2 Unc13b Unk Uqcc3 Usp11 Usp21 Usp40 Utp3 Vamp1 Vangl2 Vasn Vat1l Vcam1 Vegfd Veph1 Vgll3
Vipr2 Vkorc1 Vmac Vmp1 Vnn1 Vps26c Vps28 Vps35l Vps50 Vps52 Vps8 Vsig10l Wars2 Washc3 Wbp1 Wdfy4 Wdr11 Wdr13 Wdr35 Wdr41 Wdr5b Wdr6 Wls Wnt16 Wnt2
Wnt5a Xaf1 Xbp1 Yeats2 Yif1a Ypel1 Ypel3 Ypel4 Ywhah Zbtb4 Zbtb47 Zbtb8a Zc2hc1a Zc3h7b Zc4h2 Zcchc24 Zdhhc1 Zer1 Zfand1 Zfat Zfc3h1 Zfhx4 Zfp146 Zfp260 Zfp322a
Zfp335 Zfp354c Zfp36l1 Zfp36l2 Zfp414 Zfp422 Zfp462 Zfp467 Zfp503 Zfp512b Zfp518b Zfp521 Zfp523 Zfp524 Zfp575 Zfp579 Zfp608 Zfp618 Zfp703 Zfp784 Zfp827 Zfr2 Zfyve1 Zhx1 Zic1
Zkscan8 Zmat3 Zmym3 Zmynd8 ZNF324 ZNF358 ZNF397 ZNF606 ZNF660 ZNF782 Zscan2 Zyg11b Zyx
